Gene list: Senescence C0001792 human GSE1786 sample 114
Species: Homo sapiens
Database: Enrichr library Disease Perturbations from GEO
Study: GSE1786
Set type: genes differentially expressed in disease samples or models against controls
Resource: http://www.ncbi.nlm.nih.gov/geo/

Up-regulated or higher (364):
ABCA8, ABCC5, ACTA2, ACTB, ACTC1, ACTG1, ACTN3, ADI1, AGL, AHNAK, AKR1C1, AKR1C2, AMPD1, ANP32B, APIP, APOBEC2, APOD, ARMCX1, ATP5F1E, ATP5MC2, ATP5MJ, B2M, BCL6, BLCAP, BTBD1,
BTG2, C3, CA3, CALM1, CAP2, CAPN3, CASQ1, CAV3, CCDC28A, CCNG1, CD63, CD74, CD81, CDIPT, CDKN1A, CDKN1B, CEBPB, CFD, CHCHD2, CILP, CIRBP, COX6A2, COX6C, COX7B, COX8A,
COXFA4, CRYAB, CSNK2B, CUEDC2, CXCL14, CYB5R3, DBI, DCAF6, DCN, DDAH1, DDX17, DEPTOR, DPP8, DSTN, DUSP1, DYNLL1, DYNLT1, DYSF, EEF1A1, EEF1A1P9, EEF1A2, EEF1B2, EEF2, EIF3CL, EIF3F,
EIF3L, EIF4A2, EIF4H, FABP4, FAU, FBL, FCGR3B, FDFT1, FEZ2, FHL1, FOXJ3, FOXO1, FOXO3, FSTL1, FTL, FTO, FXYD1, FYCO1, G0S2, GAMT, GBP2, GHR, GLO1, GLRX, GLUL,
GMPR, GNG5, GNL1, GOLGA8H, GTF2IP1, GTF2IRD1, H2AZ1, H3-3B, H3P6, HBA1, HBB, HBG2, HDGF, HERC2P9, HERPUD1, HLA-A, HLA-B, HLA-C, HLA-DRB1, HMBOX1, HMGN2, HMOX1, HNRNPA1, HNRNPA1P10, HNRNPA2B1,
HNRNPH1, HNRNPK, HSBP1, HSP90AA1, HSPA1A, HSPB8, IDH3B, IER5, IFITM1, IFITM2, IFITM3, IGFBP7, IL32, ISG15, ITM2B, JUND, KANSL2, KCMF1, KCNJ2, KIAA0894, KLF10, KLHDC2, KLHL41, LGALS1, LGR5,
LIMCH1, LOC100507620, LOC399491, LOC728825, LRRC2, LRRC47, LYZ, MAGED1, MGP, MIR22HG, MKNK2, MORF4L1, MORF4L2, MSRB1, MT1E, MT1H, MT1HL1, MT1X, MT2A, MTCH1, MTHFD2, MYBPC2, MYF6, MYH1, MYH4,
MYH8, MYOM2, NAA50, NACA, NAMPT, NBPF10, NBPF15, NDUFA1, NDUFA6, NDUFB1, NDUFB11, NDUFB3, NEK7, NFIL3, NIBAN1, NIPSNAP2, NOP53, NPIPA1, NPIPB5, NUP43, NXN, OAT, OSBPL1A, PCNT, PDLIM3,
PDZRN3, PFDN5, PFKFB3, PGM1, PKD1P1, PLS3, PMP22, POLR2I, POMP, PPIA, PRDX1, PRKAR1A, PRPF8, PSMA6, PSMB1, PSMB7, PTGES3, PTP4A3, PYGM, QARS, RAB40B, RACK1, RASA4, RASA4B, RBM39,
REPIN1, RGS2, RHOA, RPL10A, RPL11, RPL13, RPL13A, RPL15, RPL17, RPL18, RPL18AP3, RPL19, RPL22, RPL23, RPL24, RPL26, RPL27, RPL28, RPL29, RPL3, RPL30, RPL32, RPL34, RPL35, RPL35A,
RPL36, RPL36A, RPL36AL, RPL37, RPL38, RPL39, RPL3L, RPL41, RPL5, RPL7A, RPL9, RPLP0P6, RPLP1, RPLP2, RPS11, RPS12, RPS13, RPS14P3, RPS15, RPS16, RPS17, RPS18, RPS19, RPS2, RPS20,
RPS21, RPS23, RPS24, RPS25, RPS26, RPS27, RPS27A, RPS27L, RPS29, RPS3, RPS4X, RPS4Y1, RPS5, RPS6, RPS7, RPS8, RPS9, RRAD, RTN4, RYR1, S100A10, S100A4, S100A6, S100A8, S100A9,
SAT1, SELENOP, SERINC1, SESN1, SETD5, SMPX, SNRNP25, SNRPE, SNU13, SOD1, SPARC, SPATA20, SRP14, SRP9, ST13, SUMO2, SUMO3, TACC2, TBCA, TIMM8B, TMA7, TMEM161A, TMEM258, TMSB10, TMSB4X,
TMT1A, TNNC2, TNNI2, TNNT3, TOB1, TOMM7, TPM2, TRDN, TRIB1, TRIM28, TRMT112, TRMT5, TSC22D1, TSPAN3, TSPAN8, TSPYL1, TSPYL2, TUBA4A, TUBB, TXNIP, UBA52, UBAP2, UBE2E3, UBE2G1, UBE4A,
UCP2, UFC1, UNC13B, UQCR11, UQCRQ, XPO1, YBX3, YME1L1, YWHAE, ZBED5, ZBTB16, ZDHHC11, ZNF160, ZNF721

Down-regulated or lower (236):
AAMDC, ACADVL, ACAT1, ACTA1, ACTR10, AIMP2, AK1, AKR1B1, AKR1C3, ALDH2, ANK1, ANKRD2, AOPEP, APOO, ARPC5L, ATF4, ATP2A1, ATP2A2, ATP5F1A, ATP5F1B, ATP5F1C, ATP5IF1, ATP5MC3, ATP5MG, ATP5PB,
ATP5PD, ATP5PF, ATP5PO, ATP6V1E1, BAG1, BAG3, BHLHE41, BIN1, CALM2, CASQ2, CCDC69, CFL1, CHCHD3, CKM, CKMT2, CNBP, COQ8A, COQ9, COX4I1, COX5B, COX6B1, COX7A1, CRYM, CSRP3, CST3,
CSTB, CUTC, CYB5R1, CYC1, CYCS, DDN, DECR1, DEXI, DLK1, DNAJC15, DUSP13B, DUSP26, ECH1, ECI2, EEF1G, EIF1, EIF3E, EIF3K, ELP5, ENDOG, ENO3, FH, FHOD3, FLNC, FNTA,
GAPDH, GCSHP5, GHITM, GNAS, GOT1, GOT2, GPX4, GSTM1, GSTM3, GSTO1, GSTT1, GYG1, HADHB, HDAC10, HDDC2, HEBP2, HIGD1A, HIGD2A, HSPA2, HSPB7, HUWE1, IARS1, IDH2, IMMT, ITGAE,
KPNA3, LDHA, LDHB, LMCD1, LMTK1, LOC100508591, LOC653513, MAOB, MB, MDH1, MEF2C, METTL9, MFN2, MGLL, MGST3, MID1IP1, MLXIP, MPC1, MRPL15, MRPL34, MTCH2, MYBPC1, MYH2, MYH6, MYH7,
MYL1, MYL11, MYL12A, MYL12B, MYL2, MYL3, MYO18A, MYOT, MYOZ1, MYOZ2, MYOZ3, NDUFA10, NDUFA13, NDUFA8, NDUFA9, NDUFB4, NDUFB5, NDUFC1, NDUFS1, NDUFS2, NDUFS3, NDUFS4, NDUFS7, NDUFV1, NDUFV2,
NEB, NGRN, NME1-NME2, NOMO2, NQO2, NUPR1, OPTN, PABPC4, PARK7, PARL, PCBP1, PDE4DIP, PDHA1, PDHB, PDLIM1, PDLIM7, PEBP1, PFKM, PFN2, PGAM2, PKIA, PKM, PLA2G4C, PLN, POLDIP2,
PPA1, PPCS, PPP1R3C, PPP2R2A, PRKAG1, PSMA1, PSMB5, PSMB6, PSMD14, PSMD6, PTPRO, RGS3, RMDN1, RPL10, RPL23A, RPL6, RPLP0, RPS15A, RPS3A, RRAGD, RTRAF, RYR3, SDHA, SEC31B, SELENOW,
SERPINF1, SH3BGR, SLC25A3, SLC25A4, SLC6A8, SLN, SNX3, SUCLG1, SYNM, TFRC, TMEM70, TNNC1, TNNI1, TNNT1, TPD52L1, TPM1, TPM3, TPT1, TTN, TWF2, UBAC1, UBB, UBC, UCHL3, UGP2,
UQCR10, UQCRB, UQCRC1, UQCRC2, UQCRFS1, UQCRH, VAPA, VDAC2, VTI1B, YBX1, ZNF106
